# K562 FLAVOPIRIDOL HCL 10NM 24H

Organism: Homo sapiens
Source: Enrichr library Sciplex Drug Perturbation Signatures 2025
Set type: genes differentially expressed after treatment with a drug or compound
Resource: https://jaspar.elixir.no/

Up-regulated or higher (498):
ABCA3 ABCC4 ABL2 ACACA ACSS2 ACYP2 ADAMTSL4 ADAT2 ADGRB3 AHCTF1 AHCYL2 AIG1 AK4 AK8 AKAP12 ALDH1A2 ANAPC16 ANAPC5 ANK1 ANKIB1 ANKLE2 ANKRD10 ANKRD12 ANKRD17 ANKRD23
AP1G1 API5 APLP2 APOE APPBP2 APTX ARHGAP18 ARHGAP21 ARHGAP6 ARL15 ARL5A ASPH ATG7 ATP1A4 AVL9 B3GALNT2 BABAM2 BAZ1B BCCIP BCL2L13 BCOR BMP2K BRD4 BRI3BP BSG
BST2 BUD23 CAB39 CAMKMT CAPN2 CCAR1 CCDC18 CCDC6 CCNT1 CCT3 CCT4 CDC37 CENPF CEP290 CFAP70 CFLAR CHCHD2 CHD1L CHD7 CHURC1 CLNS1A CLTC CLTCL1 CMC4 CMIP
CMTR1 CNBP CNKSR3 CNOT10 COA1 COG5 COLGALT2 COQ4 CPED1 CTTN DCAF7 DCHS2 DDOST DDX10 DDX17 DDX46 DDX56 DFFA DHCR7 DHRS3 DHX32 DHX36 DLGAP3 DNAAF9 DNAH14
DNAJA3 DNAJB6 DNAJC11 DNAJC2 DNAJC8 DNTTIP2 DST DYNC2I1 E2F3 EIF2B3 EIF2S2 EIF2S3 EIF3A EIF3B EIF3K EIF4G1 EIF5B ELOVL6 ENO1 ENOSF1 ENPP3 EPS15L1 ESRRB ESYT2 EXOC2
EZR F8 FAF1 FAM13A FARS2 FARSB FASN FBXL4 FBXO28 FBXO46 FCF1 FDPS FEM1B FER FGF13 FHIT FLNB FLVCR1 FNBP4 GALNT11 GALNT5 GAN GCC2 GCLC GCN1
GDA GEMIN5 GLO1 GLYR1 GMDS GNAQ GNL2 GON4L GOPC GOT2 GPATCH2L GPATCH8 GRAP2 GSPT1 GTF2H3 GTF2IRD1 HACD3 HBE1 HBG1 HEATR1 HERC2 HIRA HIVEP1 HLCS HM13
HMMR HNRNPU HSP90AB1 HSPD1 HSPG2 IARS1 IBTK IFT172 IFT88 IGF2R IMMP2L INTS9 INVS IPO11 IWS1 JARID2 KCNQ5 KDSR KHDC4 KIAA0232 KIF2A KLHDC10 KLHL23 KLHL5 KPNA6
KRCC1 KTN1 LARP1 LARP4 LDAH LDLR LEPROT LMAN1 LRBA LRRC61 LTBP1 LYAR LYRM4 MACROD1 MAD1L1 MAGOHB MAN1A1 MAPKAP1 MARCHF3 MBNL1 MCM3AP MDN1 MECR METTL2B MLEC
MLXIP MMS22L MORF4L1 MPHOSPH8 MPZL1 MRPS18B MRRF MTCH1 MTDH MTHFD1L MUSK MYB MYL6B MYO18B NACA NAMPT NCAM2 NDRG1 NDUFAF6 NDUFS2 NDUFS5 NEK9 NF1 NIPSNAP2 NOL8
NONO NR6A1 NRIP1 NSUN6 NT5C3A NUCB1 NUCKS1 NUDT19 NUDT5 NUFIP2 NUP107 NUP153 NUP210 NUP98 NVL ODR4 OXNAD1 PA2G4 PAAF1 PAFAH2 PAN3 PARD3B PARP4 PARVB PCBD2
PCCB PCED1B PCSK6 PCYT2 PDCD11 PDE7A PDIA6 PDPR PDS5A PGK1 PHF19 PICALM PIEZO1 PIP5K1A PITPNB PKIB PKM PKP4 PLCG2 PLEKHJ1 PLOD1 PLOD3 POLR3G PPA2 PPP1R12A
PPP1R9B PPP2R2A PPP3CB PRKAR2A PRKDC PRKN PRKX PRPF3 PRPF40A PRRC2C PSMA7 PSMC6 PSMD12 PSME4 PTPN11 PTRH2 PUM3 PUS1 PUS7 QTGAL R3HDM1 RAB11FIP1 RAB31 RABGEF1 RAD51B
RAPGEF1 RARS1 RBM39 RCSD1 REEP5 RESF1 RFWD3 RHAG RHOBTB3 RHOT1 RNF213 RNGTT RPL23 RPL31 RPL34 RPL5 RPL7A RPL7L1 RPLP0 RPLP1 RPP38 RPRD1A RPS10-NUDT3 RPS11 RPS13
RPS16 RPS25 RPS3A RPS9 RPTOR RRP15 RRP1B RRP36 RSRP1 SAMD4A SAMSN1 SCAF11 SCAMP3 SCARB1 SCD SCFD2 SCN9A SDCCAG8 SEC23IP SEC31A SEL1L3 SEMA4B SENP6 SEPTIN7 SERPINA2
SET SF3A3 SF3B1 SFMBT2 SHPRH SLC25A33 SLC25A37 SLC35F2 SLC39A14 SLC6A6 SLC7A1 SLC7A5 SMARCA4 SMC6 SNIP1 SOD2 SPTBN1 SPTLC1 SQLE SREBF1 SREK1IP1 SRPK1 SRRM1 SRRM2 SSR1
SSR2 ST13 ST6GAL1 STAT5A STAU1 STEAP1B STIL STMP1 STXBP5 SUPT16H TAF1 TANGO6 TASOR2 TATDN1 TCF3 TCOF1 TCTN3 TECPR2 TENT2 TET1 TFB2M TFPI TFRC THOC2 TIMM50
TM2D1 TM9SF3 TMBIM6 TMEM108 TMEM120B TMEM123 TMEM184C TMEM267 TMEM41A TMEM63A TMOD3 TMTC4 TNFRSF10A TNFRSF10B TOM1L1 TPCN1 TPR TPST2 TRIM27 TRIM4 TRIM66 TRMT61B TRMU TSR1 TTC17
UBA52 UBA6 UBAC1 UBAP2 UBE2D2 UBE2D3 UBE4A UBN2 UBR4 UCK2 UGGT2 UQCC1 URB1 URGCP USP14 USP20 USP3 UTP20 VDAC2 VIRMA VMP1 VTI1A VWA8 WASL WDPCP
WDR25 WDR27 WDR35 WDR4 XPO5 XRRA1 YBX3 YWHAG YWHAZ ZC3H6 ZCCHC7 ZEB1 ZFP36L1 ZFYVE9 ZKSCAN1 ZMYND8 ZNF292 ZNF518B ZNF562 ZNF623 ZNRF3 ZRANB3 ZSWIM6

Down-regulated or lower (499):
USP32, PPP2R5E, HNRNPC, SLC25A42, PROC, MCU, BCL2L1, STRIP2, ZNF609, ACTN4, PMS1, TAF3, COPB1, PDE4DIP, ABHD2, RPS6KC1, UBTF, ARHGAP15, CDKAL1, CDK13, GMPR, CEP128, ZNF445, MGA, CARD11,
BMPR2, PDIA3, NKTR, CEP350, UBE2O, DRC8, MTMR14, INPP4A, CAPRIN1, ANO10, KMT2A, LIN52, UNC13D, KNL1, TEX15, PHF21A, DNAJC1, VHL, CENPP, P2RX1, NFE2L2, SLC38A1, PHACTR4, ZNF804A, DNPEP,
WIPF2, BCAS3, ABL1, EPB41, SRPK2, TRIP12, AHNAK, UTRN, FAXDC2, TRPC4AP, KDM5B, NANS, IGF2BP2, KIDINS220, KAT6B, SUCO, GAPVD1, PANK2, NDFIP1, RAB10, AMBRA1, ACBD3, ZFPM1, PEAK1, AGPAT4,
ATXN7L1, RELN, CALU, SLC25A1, RFX3, GIT2, POLR1B, PIP4K2A, SMC4, EIF4G2, CUX1, NAP1L1, STRN3, TET3, SPIDR, RORA, GNGT1, STRN, USP6NL, TBC1D5, UBXN7, DIAPH1, KIF14, OLA1, ATAD2,
GATAD2B, FIRRM, TENM1, PCM1, EFCAB14, SMARCA2, SIK3, MAPK1, ARID2, DLG1, MED27, CDK17, ATP2B4, TYW1, KEL, CPPED1, CDC42BPA, AGAP1, SOX6, CLASP1, RPL15, KDM5A, GBE1, ZNF3, MCM4,
LRIF1, LCORL, IMMT, CDK12, ERBIN, UBE2K, AFDN, KDM2A, SMCHD1, HIVEP3, UBR5, GOLM2, STAT3, VAPA, KANSL1, TBCD, DCTN4, TBL1X, LRIG1, NCOA1, RCOR1, TRIM24, TNRC18, MAPK8, RBL1,
NOL4L, UBE3D, PRMT2, CDC27, TMSB10, RAB2A, EEF1D, FAM222B, KAT2B, ARRB1, SLC44A5, MARCHF8, NUMB, FYB1, CREB3L2, RANBP10, PTK2, MICU1, KANK2, HECTD4, ZBTB38, THRAP3, BUB1, MRPS10, NR1H2,
MARK3, SLC39A11, SSBP2, NAV1, CATSPERB, BTF3L4, TGFB1, USP33, GAPDH, ADAMTS3, STON2, PTPN7, BMPR1A, TANGO2, JAK2, REEP3, FTL, WSB1, SNX29, NIBAN1, DYRK1A, FAM178B, TAF2, CELF2, NFATC3,
PUM1, MOB1B, CDC42SE2, DOCK2, MTX2, SKAP2, AAK1, P4HA1, SEC14L1, TLN1, WNK1, RHCE, INTS6L, INO80, SETD5, RABGAP1L, TGOLN2, HECTD1, CTDSPL, SBF2, NGLY1, SEC24B, WDFY2, TMEM59, KNTC1,
IPO9, LAMP2, MEIS2, GLUL, BRAT1, ACSM3, ANGPT1, GOLGB1, RASSF3, SCAF4, QKI, GGNBP2, SLC7A11, MFGE8, SON, SLC9A1, RERE, TMEM50B, TMEM131, KIF13A, AK1, ZC3HAV1, PTPN4, ATP11B, TRIM33,
TIMP1, HERC1, TCF7L2, WDR7, SLF2, TMEM87A, H2BC8, LIMS1, METTL8, MAP7, ANLN, ACAP2, ZEB2, VCL, PPP2R5C, STX12, TNFAIP8, CENPC, FBXO17, BLOC1S6, USP49, ANKRD11, GAB2, PDXDC1, WDFY3,
PRKCA, ROCK2, BAZ1A, RTN3, TFDP2, RAPGEF2, CMTM4, PHKB, WAC, FYCO1, ATF7IP2, COP1, UBE2R2, IL27RA, ARID1A, GTF2I, MAP3K20, LNPK, AHCYL1, POTEF, KATNA1, ST3GAL3, RSF1, ITFG1, ACTR2,
BAZ2B, TRAPPC9, EVL, BICRAL, FLNA, CDC73, PFN1, KMT2C, SSH2, KIF4A, MED12, PMEPA1, NFAT5, POFUT1, PTH2R, GFOD1, CHKA, STIM2, SACK1A, CDK1, KIAA0586, MDK, WDR59, SAFB, IQGAP1,
TAC4, POLR2A, EPS15, GALNT15, HPCAL1, RIPOR3, HNRNPLL, CLIC4, KPNA4, HS2ST1, ZC3H12C, CTCF, CERT1, CCND3, MBD5, KIF11, LMBR1, VPS72, DYNC1LI2, MYO1D, PIP5K1B, MIER1, SH2B3, FUS, HELZ,
NSD1, FBXL17, CHST11, NT5C2, DSTYK, RNF216, KHDRBS1, GPC5, HIP1, KAZN, CNOT1, CLSPN, PRKCB, SMC1A, RAI14, H3C4, HYCC1, RIOK3, XPR1, ZC3H7A, PI4KA, POM121C, FNDC3A, KRT8, MITF,
PLCL1, SUGP2, SMIM44, PTGES2, JAK1, RBM20, ARID1B, DIAPH3, RFC2, MACO1, ARHGAP35, IGF2BP1, ADGRE2, MAML2, ARHGAP24, DIDO1, NDE1, UBR3, LATS1, PRAME, CHD1, ELOF1, ATP11C, LIN28B, MACF1,
TNRC6B, MMAB, SRSF10, CEP85L, ERI1, ATXN2, YEATS2, DMTF1, NEDD4L, FAM13B, SEC24D, VPS13A, CDR2, PGPEP1, POU2F1, ETV6, ARFGEF2, TAX1BP1, CAPZA2, KLHL22, TLK1, CDC45, ATP2A3, PCNT, BIRC6,
PCDH9, GLB1, MAST4, SSBP3, RALY, CALN1, STAU2, WDR62, EVI5, BRAF, ZFAND3, ZNF146, SP3, PTK2B, PPP6R3, DKC1, RBM6, SLC25A21, RSRC1, SMYD3, MON2, SZRD1, TPM3, COPE, CCNY,
RB1CC1, DNAJC3, SPRED2, OS9, NSMCE2, OSBP, SMAD3, SEPTIN9, TMEM164, RBM33, DNAJC5, REV3L, NR3C1, VPS13D, AFF1, RICTOR, CCDC137, MYO3B, TNPO1, RHOA, PTGES3, UBE2J2, LBR, MED14, FCHO2,
EIF2AK3, MTMR12, SLC71A2, TYW1B, ASF1B, FOXJ3, KLHL18, MKLN1, PPARD, USP15, METTL15, ATF5, CRY1, CEP135, TPX2, DNAJC9, POLK, RNF24, AKIRIN1, ATP2B1, EMSY, BLVRB, TFR2, NFATC2IP
